# CPC008 PC3 24H-ncgc00185087-01-10.0

Organism: Homo sapiens
Source: Enrichr library LINCS L1000 Chem Pert
Set type: genes differentially expressed after treatment with a drug or compound
Resource: https://clue.io/

Up-regulated or higher (34):
PKP3, DNMT1, APOE, BNIP3, ATAD2, CFAP68, PWP1, TM9SF1, ZNF174, ASPH, TMEM97, COL4A3, COPS7B, ITGA2B, TBC1D31, BABAM2, SMYD3, TCF12, CAPN9, DTX2, ACO2, PCLAF, FASTKD5, ITPK1, ANKRA2,
ITGA4, TRPM3, MLEC, CA14, CTTN, RSU1, CAPN10, AKR1B1, CUL4B

Down-regulated or lower (11):
ADCY2, ARID3B, ATXN7L1, CLDN7, COCH, DNASE2, DR1, EHD1, GRID2, IGFBP3, SNHG20
